Organism: Homo sapiens
Source: Enrichr library Old CMAP
Set type: genes differentially expressed after treatment with a drug or compound
Resource: http://www.broadinstitute.org/cmap/

Up-regulated or higher (100):
COL4A3, TSKS, DRD2, ASNS, SLCO4C1, PPY, KLHL25, SYNE3, FSCN3, MX1, DLC1, PDE10A, RGS5, FSTL4, APBA3, SLC22A7, LOC100289109, SERPINF1, HAVCR1, WFDC8, ING4, ALOX5AP, GPR22, TSC22D3, PXDC1,
ATF3, SELL, CHAC1, C1orf54, PDPN, COL4A1, GMPR, OR2B6, FBLN1, AAGAB, PDGFD, ETV5, PMAIP1, BTF3P11, MAOA, EGR4, GLS, GJD2, INHBE, MARK2, ATG10, TBX5, DUSP1, PIPOX, H1-5,
MTSS2, ASPH, SIGLEC7, PAX4, TCF4, ZNF343, TNFRSF25, GRB10, PI4K2A, DDIT3, GPR87, NCOR2, RAD52, DDIT4, CAV2, CASQ2, CLBA1, AAK1, SH3BP2, VEGFA, TRIB3, PIGR, IL11, HIPK2, TNFRSF13B,
PTPRA, NUPR1, HPGDS, SLC7A11, CACNG1, C10orf95, SDC2, PDZD2, ZFPL1, AQP3, CPQ, NPC1, HSF2BP, CD58, PRKAR1B, TM4SF1, NPR3, C14orf93, FGF4, ENTPD1, LAMA4, PKNOX2, ATXN2L, LOC100128640, TMEM59L

Down-regulated or lower (100):
- A1CF (APOBEC1 complementation factor)
- A4GALT (alpha 1,4-galactosyltransferase (P1PK blood group))
- ABHD17B (abhydrolase domain containing 17B, depalmitoylase)
- ACAD10 (acyl-CoA dehydrogenase family member 10)
- ACTN4 (actinin alpha 4)
- ACTR8 (actin related protein 8)
- AEN (apoptosis enhancing nuclease)
- ALPK1 (alpha kinase 1)
- ARRB1 (arrestin beta 1)
- ASPSCR1 (ASPSCR1 tether for SLC2A4, UBX domain containing)
- CA11 (carbonic anhydrase 11 (inactive))
- CACNA1H (calcium voltage-gated channel subunit alpha1 H)
- CALML5 (calmodulin like 5)
- CCDC9 (coiled-coil domain containing 9)
- CCNO (cyclin O)
- CD82 (CD82 molecule)
- CHST12 (carbohydrate sulfotransferase 12)
- DOCK4 (dedicator of cytokinesis 4)
- EGLN3 (egl-9 family hypoxia inducible factor 3)
- ENO2 (enolase 2)
- ENTPD7 (ectonucleoside triphosphate diphosphohydrolase 7)
- EPHB3 (EPH receptor B3)
- ERCC6L (ERCC excision repair 6 like DNA helicase)
- FBXL7 (F-box and leucine rich repeat protein 7)
- FBXO31 (F-box protein 31)
- FOXRED2 (FAD dependent oxidoreductase domain containing 2)
- GNA14 (G protein subunit alpha 14)
- GNG13 (G protein subunit gamma 13)
- GUSBP3 (GUSB pseudogene 3)
- HDAC11 (histone deacetylase 11)
- HSPA1L (heat shock protein family A (Hsp70) member 1 like)
- HSPA2 (heat shock protein family A (Hsp70) member 2)
- HTR1E (5-hydroxytryptamine receptor 1E)
- INO80D (INO80 complex subunit D)
- KITLG (KIT ligand)
- KLC2 (kinesin light chain 2)
- KREMEN2 (kringle containing transmembrane protein 2)
- LINC03124 (long independently transcribed non-coding RNA 3124)
- LMAN2L (lectin, mannose binding 2 like)
- LNPEP (leucyl and cystinyl aminopeptidase)
- LOC100288939
- MAGEF1 (MAGE family member F1)
- MAP3K6 (mitogen-activated protein kinase kinase kinase 6)
- MAPKBP1 (mitogen-activated protein kinase binding protein 1)
- MBTD1 (mbt domain containing 1)
- MON1B (MON1 vesicular trafficking associated B)
- MRPL44 (mitochondrial ribosomal protein L44)
- NIPAL2 (NIPA like domain containing 2)
- NPTX1 (neuronal pentraxin 1)
- OR7E47P (olfactory receptor family 7 subfamily E member 47 pseudogene)
- PARG (poly(ADP-ribose) glycohydrolase)
- PGBD5 (piggyBac transposable element derived 5)
- PHEX (phosphate regulating endopeptidase X-linked)
- PIGN (phosphatidylinositol glycan anchor biosynthesis class N)
- PKIA (cAMP-dependent protein kinase inhibitor alpha)
- PMP22 (peripheral myelin protein 22)
- POMT2 (protein O-mannosyltransferase 2)
- PPT2 (palmitoyl-protein thioesterase 2)
- PSD4 (pleckstrin and Sec7 domain containing 4)
- PTPRU (protein tyrosine phosphatase receptor type U)
- PYCR3 (pyrroline-5-carboxylate reductase 3)
- RBL1 (RB transcriptional corepressor like 1)
- RBM42 (RNA binding motif protein 42)
- RCAN3 (regulator of calcineurin 3)
- SCAI (suppressor of cancer cell invasion)
- SCRN3 (secernin 3)
- SEMA4A (semaphorin 4A)
- SERPINA5 (serpin family A member 5)
- SETD1A (SET domain containing 1A, histone lysine methyltransferase)
- SGCG (sarcoglycan gamma)
- SKI (SKI proto-oncogene)
- SLC12A5 (solute carrier family 12 member 5)
- SLC22A14 (solute carrier family 22 member 14)
- SLC25A21 (solute carrier family 25 member 21)
- SLC26A2 (solute carrier family 26 member 2)
- SLC30A3 (solute carrier family 30 member 3)
- SLC3A1 (solute carrier family 3 member 1)
- SLC47A1 (solute carrier family 47 member 1)
- SNHG20 (small nucleolar RNA host gene 20)
- SOWAHC (sosondowah ankyrin repeat domain family member C)
- STARD3 (StAR related lipid transfer domain containing 3)
- STIM1 (stromal interaction molecule 1)
- STON1 (stonin 1)
- TBC1D2 (TBC1 domain family member 2)
- TCHH (trichohyalin)
- TRAF2 (TNF receptor associated factor 2)
- TRMT2B (tRNA methyltransferase 2B)
- TRPC4AP (transient receptor potential cation channel subfamily C member 4 associated protein)
- TRPV1 (transient receptor potential cation channel subfamily V member 1)
- TSC22D4 (TSC22 domain family member 4)
- TTBK2 (tau tubulin kinase 2)
- TTC33 (tetratricopeptide repeat domain 33)
- TXLNA (taxilin alpha)
- WDR4 (WDR4 tRNA N7-guanosine methyltransferase non-catalytic subunit)
- WDR76 (WD repeat domain 76)
- WDR91 (WD repeat domain 91)
- YIPF3 (Yip1 domain family member 3)
- YY2 (YY2 transcription factor)
- ZBTB22 (zinc finger and BTB domain containing 22)
- ZNF428 (zinc finger protein 428)

Set: antimycin A-2261
